Organism: Homo sapiens
Source: Enrichr library LINCS L1000 Chem Pert Consensus Sigs
Set type: genes differentially expressed after treatment with a drug or compound
Resource: https://maayanlab.cloud/sigcom-lincs/#/Download

Up-regulated or higher (246):
ABLIM1, ACADM, ACAT2, ADGRG2, AFP, AGT, AHNAK2, AKT1, ALCAM, ALDH1A1, ALDH2, ALDH3A1, ALDH5A1, ANGPTL2, ANP32E, ANPEP, ANXA1, APOB, APOM, ARG2, ARHGAP29, ARHGDIB, ARHGEF10, ARHGEF18, ASAP2,
ATP6V0E2, BAG2, BAG3, BBOX1, BCR, BMP2, BMP4, BPIFA1, BRD4, C3, CA12, CA9, CALML4, CAMK1, CARD10, CAV1, CAV2, CBX1, CCN2, CCN3, CD3D, CDC20, CDKN1B, CDKN3, CDSN,
CEBPG, CENPM, CEP55, CEP57, CES1, CHD1L, CHI3L2, CHST3, CKLF, CKS1B, CLU, CNN3, COBL, COL9A2, CORO1A, CSRP2, CTDSPL, CTSH, CUBN, CX3CR1, CYP26B1, DBF4, DCXR, DDX42, DKK1,
DMD, DNAJC2, DPEP1, DPYSL2, DRC9, DYRK3, E2F2, EREG, ESM1, F2RL1, F3, FERMT2, FGFR4, FHOD3, FKBP9, FLG, FMO1, FMO2, FN1, FXYD2, FZD4, GAL3ST1, GALC, GALNT10, GAS2L1,
GBA3, GINS3, GIPC2, GLDC, GNAQ, GPRC5A, GPX3, GRK5, GSTA1, GTSE1, HACD2, HBEGF, HERC5, HIC2, HLA-DPA1, HLA-DRB1, HLF, HLX, HMGB2, HPSE, IARS2, ICAM2, ID1, ID3, IFI16,
IFI27, IFIT1, IFIT3, IKBKE, IL17RB, IQGAP2, ITGB1BP1, JAG2, KCNJ16, KHK, KIF14, KLHDC2, KLK10, KRT1, KRT14, KRT2, KRT81, LCE2B, LCP2, LGALS1, LGALS2, LPL, LRP8, LTBP1, LY6D,
LY75, MAOB, MDK, ME2, MICALL1, MX1, MXRA7, MYBL1, NDRG1, NKX3-1, NOD2, NOTCH3, NR3C1, NR4A2, ODC1, OGFRL1, P4HTM, PACSIN2, PALMD, PARP2, PBK, PBX3, PDE4B, PDE8B, PDZD2,
PEG3, PIR, PKP1, PNMA1, PNMA2, POSTN, PPP1R7, PRELP, PRKCA, PRSS12, PRUNE2, PTGER3, PTN, RAB25, RABGGTB, RBM34, RCBTB2, REG1A, RFC4, RGCC, RGL1, RGS13, RNF128, RNF167, RNF19B,
RPS26, RPS6KA2, SAV1, SCARA3, SERPINA1, SERPINA5, SERPINB2, SGCB, SHCBP1, SKA1, SLC22A3, SLC39A4, SLC4A4, SLC7A7, SLC7A9, SMCO4, SMS, SNAPC1, SORBS2, SOX9, SPAG1, SPAG5, SPARCL1, SQLE, STAT5A,
STC2, STXBP2, SUSD5, SYBU, TBC1D31, TCP11L1, TGFA, THBD, THBS4, TIMM22, TNS1, TOMM34, TYMP, USP13, UST, VNN1, VTCN1, VWF, XCL1, YME1L1, ZBTB18

Down-regulated or lower (246):
NRCAM, PCSK1, PCBP2, SH3BGRL, CXCL8, TDG, DRAM1, UGP2, GSN, NREP, NPY1R, CLDN3, ADH1B, SNX7, XYLT1, COX5A, LECT2, TNFRSF17, DACH1, TOX3, COX7B, GOLGA8A, TMEM50B, NPEPL1, MPO,
TIA1, CLCA1, ATP9A, TSC22D1, TIMM8B, NUAK1, ANKRD10, ABCA8, CLCA4, CLEC2B, PSMA6, S100B, SPON1, STMN2, IFITM1, HBD, QPCT, ADH5, CA2, MFAP4, F13A1, ADAM12, TSPAN13, SLCO4A1, ELANE,
IL13RA2, TPBG, CASP7, SON, RNASE1, BSG, TGM2, STUB1, BBC3, MYO1D, QPRT, CASP10, S100A8, PDGFD, BTBD3, SRSF5, ZNF587, HMG20B, CEACAM7, TRAF5, GRIA2, SPINK1, STARD7, ESR1, LUM,
OLFM4, MAN1A1, TMEM9B, CYP2E1, FAP, TFPI, REV1, CHGB, SELENOP, PCNA, CFD, IFNGR1, SS18L1, TLE4, RTN2, GAL, OGT, CXCL6, COXFA4, PGD, C9, KRT18, PPP1CC, RIPOR2, CEACAM5,
SLC19A2, PSMB4, EGFL6, DCN, FBXW7, GNAS, PRKACB, SLC38A2, CD52, BACE2, ACAA2, SLC20A1, CPD, DEPTOR, GPR37, DUT, GTF2I, L1CAM, TBX3, ZG16, DCLK1, CYP1A2, ECM1, NDUFB11, CPA3,
KIAA0753, SLC26A3, MUC2, TXNDC9, ANKRD28, SPRY1, ADH1C, PIP5K1A, PARP4, S100A9, NPIPB3, PCMTD2, COL3A1, DNAJA3, WASHC4, ALDH7A1, PCP4, PDGFRA, LBP, SLC2A10, KCNS3, YPEL5, NNMT, CLDN4, GALNT7,
EIF5A, AREG, UBQLN2, IL1R1, SOX11, TNIP1, ESRP1, IRS2, LRRC17, TRIM36, MREG, OPHN1, ACP5, JCHAIN, HMOX1, PTGIS, UBE2E1, FBLN1, PAN2, CD36, SCD5, SPINK4, PLAT, GSE1, TMPRSS2,
MS4A4A, MAP7, CYBA, HSD17B6, COL6A1, CD40, SCARB2, TFF1, AQP3, CLIC2, TPD52, FOXG1, TFF3, C1GALT1C1, TCF12, MBOAT7, MPPED2, PCOLCE, ARGLU1, DNASE1L3, PHACTR2, UNG, ZMYM2, INPP4A, MNDA,
MMP7, MED13L, SLC15A2, ITM2C, PCLAF, CRIP1, THBS2, KRT20, CCNL2, ACSM3, DNAJC12, RAD23B, TFAP2C, BAZ2B, GULP1, COX5B, DLG3, SC5D, VCAM1, IGF1, TCIM, MZB1, MAP2K6, SUPV3L1, LITAF,
CXCL12, FOXA1, PLA2G2A, CCNB2, WSB1, CHIC2, DYNLT3, POU2AF1, CYTL1, ATG4B, CXCL14, CFTR, UGT2B15, PHF8, SEMA4C, ST18, CDC42, SEMA3C, HPGD, DEFA4, CAPZA2

Gene set: Misoprostol
